Gene list: rolitetracycline-3031
Species: Homo sapiens
Database: Harmonizome dataset CMAP Signatures of Differentially Expressed Genes for Small Molecules
Set type: small molecule perturbation
Association: gene-small molecule associations by differential expression of gene following small molecule perturbation
Measurement: gene expression by microarray

Increased expression (100):
C11orf16, HNF4A, PART1, LHX6, ZBTB7B, APBA1, HAB1, TAS2R1, SERPINE1, LGALS4, NR5A2, TUBA4B, BMP7, PDE10A, GATA6, PPP1R2C, HOXD3, GRIA4, CLCA1, KCNJ9, MYH3, SPARCL1, RIMS2, NPY, B4GALNT1,
HLA-DQB1, FN1, IDS, LRRC37BP1, GRM7, PTTG2, DNAH3, KCNN1, HR, TAP2, SEC14L5, TBC1D1, H2BC4, PRUNE2, CALD1, PTGDR2, ZNF556, KDSR, FSD1, EGR4, SECTM1, ALX1, CRB1, KCNIP2, SIGLEC9,
GK3, GPATCH4, CD22, KLK7, SOX2, ADAM22, CD180, REPS2, GNRH2, NQO1, CCDC170, ADAM28, TNNT3, DAGLA, RAB40C, BAIAP2, LLGL1, AP4E1, NFATC1, TFR2, CASR, COL4A3, FGFR3, DIMT1, LBX1,
CCDC9, PRB1, FCAR, FUT6, FGFR2, GPR35, MVD, PVR, CLDN9, AREG, ZFTRAF1, PDE1C, KCNE1, ZNF639, PTPN13, FRMPD4, FOXF1, ADGRG2, SFRP5, HFE, NRAP, SLC16A3, CHST8, EGFR, SCAND2P

Decreased expression (98):
- ABCC6 (ATP binding cassette subfamily C member 6)
- RAPGEFL1 (Rap guanine nucleotide exchange factor like 1)
- AGPAT4 (1-acylglycerol-3-phosphate O-acyltransferase 4)
- SLC2A6 (solute carrier family 2 member 6)
- NT5E (5'-nucleotidase ecto)
- ZNF76 (zinc finger protein 76)
- DNAL4 (dynein axonemal light chain 4)
- SIX3 (SIX homeobox 3)
- HCAR3 (hydroxycarboxylic acid receptor 3)
- AGPAT3 (1-acylglycerol-3-phosphate O-acyltransferase 3)
- FER (FER tyrosine kinase)
- KANSL1L (KAT8 regulatory NSL complex subunit 1 like)
- PEPD (peptidase D)
- XYLT2 (xylosyltransferase 2)
- CDKL1 (cyclin dependent kinase like 1)
- PNMA1 (PNMA family member 1)
- RABL6 (RAB, member RAS oncogene family like 6)
- TBKBP1 (TBK1 binding protein 1)
- RTL8C (retrotransposon Gag like 8C)
- RAB17 (RAB17, member RAS oncogene family)
- PROCR (protein C receptor)
- FURIN (furin, paired basic amino acid cleaving enzyme)
- UNC13B (unc-13 homolog B)
- SLC17A2 (solute carrier family 17 member 2)
- RAD54L2 (RAD54 like 2)
- MTHFSD (methenyltetrahydrofolate synthetase domain containing)
- CHAC1 (ChaC glutathione specific gamma-glutamylcyclotransferase 1)
- IBSP (integrin binding sialoprotein)
- NCS1 (neuronal calcium sensor 1)
- PRKAB2 (protein kinase AMP-activated non-catalytic subunit beta 2)
- TMEM120B (transmembrane protein 120B)
- PLA2G15 (phospholipase A2 group XV)
- CILK1 (ciliogenesis associated kinase 1)
- PITPNM1 (phosphatidylinositol transfer protein membrane associated 1)
- SLC25A23 (solute carrier family 25 member 23)
- DYM (dymeclin)
- ZNF506 (zinc finger protein 506)
- TAGLN (transgelin)
- PBOV1 (prostate and breast cancer overexpressed 1)
- GDAP1 (ganglioside induced differentiation associated protein 1)
- DDN (dendrin)
- ZC3H12A (zinc finger CCCH-type containing 12A)
- TLR6 (toll like receptor 6)
- BSPRY (B-box and SPRY domain containing)
- TOLLIP (toll interacting protein)
- DPYS (dihydropyrimidinase)
- TNNT1 (troponin T1, slow skeletal type)
- CCDC106 (coiled-coil domain containing 106)
- RFPL1S (RFPL1 antisense RNA 1)
- PIN1 (peptidylprolyl cis/trans isomerase, NIMA-interacting 1)
- USP32 (ubiquitin specific peptidase 32)
- DGAT1 (diacylglycerol O-acyltransferase 1)
- BTF3P11 (basic transcription factor 3 pseudogene 11)
- INCENP (inner centromere protein)
- FAM204A (family with sequence similarity 204 member A)
- ATG9A (autophagy related 9A)
- STIMATE (STIM activating enhancer)
- BTBD18 (BTB domain containing 18)
- MAP3K14 (mitogen-activated protein kinase kinase kinase 14)
- MICA (MHC class I polypeptide-related sequence A)
- FLJ21369
- CCDC69 (coiled-coil domain containing 69)
- RUSC2 (RUN and SH3 domain containing 2)
- FBXL6 (F-box and leucine rich repeat protein 6)
- ZNF248 (zinc finger protein 248)
- CROT (carnitine O-octanoyltransferase)
- NXPE3 (neurexophilin and PC-esterase domain family member 3)
- H3C8 (H3 clustered histone 8)
- C14orf93 (chromosome 14 open reading frame 93)
- SMPD2 (sphingomyelin phosphodiesterase 2)
- CAPN5 (calpain 5)
- NCKAP1L (NCK associated protein 1 like)
- H1-5 (H1.5 linker histone, cluster member)
- CHMP1A (charged multivesicular body protein 1A)
- TRIM25 (tripartite motif containing 25)
- RAB3D (RAB3D, member RAS oncogene family)
- NIPAL2 (NIPA like domain containing 2)
- GIPC1 (GIPC PDZ domain containing family member 1)
- KYAT1 (kynurenine aminotransferase 1)
- CDON (cell adhesion associated, oncogene regulated)
- GID4 (GID complex subunit 4 homolog)
- HROB (homologous recombination factor with OB-fold)
- CLPB (ClpB family mitochondrial disaggregase)
- ST8SIA4 (ST8 alpha-N-acetyl-neuraminide alpha-2,8-sialyltransferase 4)
- NT5DC3 (5'-nucleotidase domain containing 3)
- FKBPL (FKBP prolyl isomerase like)
- ARFGAP1 (ARF GTPase activating protein 1)
- DOLK (dolichol kinase)
- H1-3 (H1.3 linker histone, cluster member)
- AP5S1 (adaptor related protein complex 5 subunit sigma 1)
- ASB7 (ankyrin repeat and SOCS box containing 7)
- DNAJC1 (DnaJ heat shock protein family (Hsp40) member C1)
- ARID5A (AT-rich interaction domain 5A)
- NSUN6 (NOP2/Sun RNA methyltransferase 6)
- TLCD3A (TLC domain containing 3A)
- H3C2 (H3 clustered histone 2)
- SPACA9 (sperm acrosome associated 9)
- DDX31 (DEAD-box helicase 31)
